Organism: Homo sapiens
Source: BioGRID ORCS
Library: Toronto Knockout version 3 (TKOv3) (CRISPRn, knockout, Cas9)
Format: Pool, positive selection
Genes scored: 17810
Analysis: Quantitative genetic interaction (qGI) method (Chan, 2022)
Hit criterion: Score.1 (Differential score) > 0.0 AND Score.2 (FDR) < 0.1
Study: Chan K (2022), PMID 36597481

Hits (2):
- ACE2 (angiotensin converting enzyme 2): Differential score 6.12
- TMPRSS2 (transmembrane serine protease 2): Differential score 4.91

Screen: Increased resistance to virus in Calu-3, Virus: SARS-CoV-2/SB3-TYAGNC 0.05 MOI
A genome-wide CRISPR screen was carried out to select for host factors required for SARS-CoV-2 cytotoxicity. Positive hits were identified using a modified quantitative genetic interaction (qGI) scoring method.  None of the identified gene hits selected by SARS-CoV-2 exposure were identified as essential fitness genes in the accompanying cell-essential CRISPR screen in the same cell line. (Virus exposure for 58 days at MOI = 0.05.)
Cells: Calu-3 (Lung Adenocarcinoma Cell Line)
Setup: Virus Exposure, 58 Days, Virus: SARS-CoV-2/SB3-TYAGNC 0.05 MOI
Phenotype: response to virus
